Gene set: K562 ELLAGIC ACID 1ΜM 24H
Species: Homo sapiens
Database: Enrichr library Sciplex Drug Perturbation Signatures 2025
Set type: genes differentially expressed after treatment with a drug or compound
Resource: https://jaspar.elixir.no/

Up-regulated or higher (500):
EPHB4, MEIS2, USP49, SRMS, SLC30A5, SNX1, PDCD11, KAT6B, SIK3, INO80, MRTFA, FASN, CLSPN, TMC6, OSBP2, NSFL1C, STXBP5, GTF2F2, BTBD9, PFKFB4, CSDE1, THOC2, NSRP1, BIRC6, KLHDC10,
PPFIA1, PIAS1, TYW1B, SPG7, SLC2A3, NMT1, ZNRF1, PLOD1, PPM1E, UBC, TOM1L2, FKBP14, UBE4A, ANXA1, PPM1F, PLEC, MYB, RESF1, MAP2K1, PLP2, MMS19, KSR1, CNTNAP2, LOC112694756, PPP1R12C,
SPIRE1, PPP2R2D, IGF1R, ELOVL6, IMMP2L, SNX4, GIPR, IGF2BP3, ATG13, LRIF1, MED12, PPP6R3, RHBDD2, FKTN, DOT1L, NSMCE1, EPC2, SKP1, NOL10, ARHGEF2, NCK2, RINT1, FNBP4, RPRD2, GTPBP2,
SUCLA2, FNDC3B, SIRAL2, MRPS27, BLMH, C2CD5, FBL, BTAF1, ACER3, ADH5, NUP54, NGLY1, UBE3C, KDELR1, HIP1, HNRNPUL1, HIBADH, SMARCA5, HECTD1, MDN1, SON, ABCC1, PTPN1, RCOR1, BRCA2,
NAA25, SDHB, SHQ1, DGCR2, NIBAN2, NOP58, NCBP1, EIF3K, CSTPP1, TMEM273, TMED3, MYCBP2, ZNF207, RNF215, SIMC1, CERS6, NLRP1, ZSCAN5A, XRN1, NSUN2, TANC2, CBFA2T2, EIF3E, PACS1, KRT19,
GON4L, TNIK, SPPL3, PSME4, ATXN2, CCDC32, JARID2, MTMR9, NBAS, ATP1B3, SLCO2B1, GIT2, ATOSA, KATNBL1, LMAN1, STK17A, ADAMTS3, KHSRP, CD3D, UBAP2, ALDH1A2, ZNF124, CORO1C, TGFB1, ERC1,
RPL39, TNFRSF1B, GSPT1, LIMS1, GMPR, TOR1AIP1, MAPRE2, SEC11A, RPL12, TRIP12, PSMA5, UQCRH, VAC14, AXIN1, MAML2, TMEM164, ITSN1, NFAT5, ASPH, MAPK14, PRPF40B, SINHCAF, DARS1, ARL6IP6, HSP90AB1,
RABGAP1L, SURF1, SSR1, TPI1, NKTR, TCTN3, CENPK, CNOT4, H2AZ2, KATNA1, MAGT1, NPLOC4, PKP4, CFDP1, FGD6, HNRNPA1, RSF1, TAC4, ERMP1, KPNA6, NCAM2, WWOX, FLVCR1, GOLPH3, TET2,
VTI1A, ZNF804B, PTGES2, EVI5, TET3, XPNPEP3, ACVR1, TCF25, INTS10, MYO3B, RERE, PPP2R5C, UBE2R2, HMBOX1, SOX6, GTF2IRD1, PTTG1IP, BICD1, MAD1L1, RHEB, HMGCR, GNL2, CHD1L, CLYBL, FGGY,
ANLN, SERINC1, MYLK3, LRP6, ATXN2L, TM9SF4, LRBA, RPL27, GRAP2, CAPZB, FBXO11, BCCIP, CBR4, EPN1, PLA2G12A, ZMYM2, BCAP31, CCND3, RBM3, KLHDC4, CUL3, FAM168B, PKN2, MARCHF8, DLG5,
UBE2I, RBMX, WDR20, TFCP2, RPS9, IRF3, PFKP, TACC1, MYH9, TOP2B, POLR1A, ADIPOR2, CALU, SMC4, STK40, RPL32, STAT3, SLC27A5, ARHGAP6, XPR1, KATNIP, OGDH, USP34, ADD3, CUX1,
RAP1A, GREB1, SQLE, HADHA, DRC8, POM121, RCC1L, ELF2, AVL9, PLEKHM3, NFATC3, LNPEP, ARHGAP24, C1QBP, THOC1, SLAIN2, NUCB1, SPACA6, PSMD13, C2CD3, ATG7, NFX1, TANGO6, HIBCH, DDX1,
MYO1F, UBR2, DSCAM, XPOT, PLAGL1, SLC39A9, NEK7, TRA2A, GAPDH, ANKRD26, RPUSD3, NME7, POC5, HERC1, HSPB1, MOB3B, FBXO31, PDSS1, GOLM2, CDC14A, GPBP1, SUN1, PSMD5, PSMD2, BICRAL,
FAM13A, TNRC6C, NAV1, KEAP1, EXOC6, YES1, EPAS1, ZZZ3, GIGYF2, ILRUN, PPP2R1B, NHSL3, VPS39, VCL, STON2, BSG, ZBTB20, RPL15, WASL, EPS15L1, KRT8, CCT3, KANK2, MBNL2, HUWE1,
CCDC88A, HSPA1A, NR2C2, TMEM168, DESI2, MAP2K5, RPS6KC1, PTGES3, TMEM267, TAF4B, CREB3L1, PPP1R12A, CHCHD3, GABRG3, TOGARAM1, NR2F2, PSMD14, ZYG11B, DMGDH, LYAR, KDM6A, CFAP36, MAN1A2, CCDC91, AFG2A,
CBL, NUDT4, PA2G4, WDR43, NOLC1, CALN1, ESR1, ACTR3B, CHAF1A, BRAF, ELOVL5, APOO, TBC1D14, FAF1, GPATCH2L, DYM, KIDINS220, ITGA5, LARP4B, CSPP1, GPBP1L1, OTUD5, THUMPD2, TIMP1, CRY2,
DNM2, FBXO42, SSH2, CAMKMT, GRTP1, PUS1, DNAJC6, PRKDC, DHX34, ARHGAP21, NPEPPS, BCR, PARG, CRPPA, CDK13, CLCN3, FRRS1, LRSAM1, CCDC12, CUL4A, UBE2E1, PSMB2, HERC2, GPHRA, TSC1,
TRPM7, TGFBR3, MAP3K4, MAP4K3, CCAR1, SFPQ, ERBIN, MMGT1, TENT2, ZEB2, CTSC, TIPIN, ARIH2, PLCL1, ZNF397, NF1, PTPN9, TBL2, VAPA, CNKSR3, PPARGC1B, ASCC1, MKRN1, RANBP2, PWWP3A,
BRWD1, PEX14, UTP20, NIPBL, ZNF500, EHBP1, CHD8, LMNB1, FANCL, NUP188, CREB3L2, BSDC1, ZMYND8, TTL, CEP57L1, FGF13, STAT5B, CLPX, MFAP1, ABL1, NRXN3, EYA3, WTAP, METTL16, OLA1,
DHX29, KRT18, RPL34, RYR1, SEMA3A, ST3GAL2, LZTR1, ZFR, YPEL1, PTPN4, MAP3K5, SLC27A2, TPR, CTNNB1, SMG5, AQR, STXBP1, TMEM245, TUBB, LPCAT1, NUP43, BMP2K, ZFPM2, PDPK1, ANP32A

Down-regulated or lower (499):
ABCA3 ABCC5 ABCF1 ABHD5 ABL2 ACBD6 ACTR2 ACTR3C ADAMTS14 ADD1 ADGRV1 AGPAT5 AIMP1 ALMS1 ANAPC11 ANKIB1 ANKLE2 ANKRD12 ANKRD27 ANKRD28 ANKRD36C ANO10 ANTXR2 AP2B1 AP3B1
APTX ARF1 ARFIP1 ARHGAP11A ARID1B ARL15 ARL5A ARL8B ASPM ATAD2 ATAD5 ATP11A ATP13A3 ATP2A2 ATP2B1 ATP5MC2 ATP6V0A1 ATP6V0E1 BAZ1A BBS4 BCL2L1 BIRC5 BLTP1 BLTP2 BMPR1A
BNIP3L BPTF BTNL9 CALR CANT1 CAP1 CAPNS1 CAPRIN1 CARD11 CARS1 CDC42BPA CDC73 CDK19 CDKAL1 CELF1 CELF2 CENPF CEP170 CHD7 CHST11 CIZ1 CKAP2 CKAP5 CLASP2 CLCN7
CLIP1 CLOCK CMIP COMT COP1 COX5A CPEB4 CPED1 CPPED1 CREB5 CRKL CSMD1 CTSD CUTA CWC22 CXXC5 CYTH3 DAAM1 DBF4 DBF4B DCAF1 DCAF5 DCAF7 DCAKD DDX10
DENND1A DENND5A DENR DHX9 DIAPH3 DMXL1 DNA2 DNAJB6 DNAJC10 DNAJC3 DNAJC9 DOCK11 DPP8 DTD1 DYNC1H1 EIF1 EIF2AK1 EIF2B3 EIF2S2 EIF2S3 EIF3A EIF4B EIF4G2 EIF4G3 ELAPOR2
ENO1 EPB41 EPRS1 ERP44 ESF1 ETFA ETNK1 EXT1 EZH1 FAF2 FAM193A FAM222B FBXL13 FBXO22 FER FRS2 FTH1 FTL FTO FUCA2 GABRE GALNT10 GALNT15 GALNT5 GART
GATD1 GFPT1 GLCCI1 GLUL GNAQ GNB1 GOLGA2 GPATCH4 GPC5 GPCPD1 GRB10 GRK3 GTF3C4 H3-3B H3C4 HBG1 HBZ HDAC1 HECTD4 HLCS HNRNPA3 HNRNPR HNRNPU HSP90AA1 HSP90B1
HSPA4 HSPA5 HSPD1 IARS2 IBTK IGF2BP1 INVS IPO11 IPO7 IQCB1 IQGAP1 ITFG1 ITGB1 IVNS1ABP JAK1 JAK2 JMJD1C KAT6A KAZN KCNQ5 KCTD20 KDM4C KDM5A KDM5B KIAA0319L
KIF14 KIF18A KLHL20 KLHL22 KMT2C KNL1 KNOP1 LARS1 LARS2 LDLR LONP1 LRP8 LRRC61 LSM5 LTN1 LUZP1 MACF1 MACO1 MACROD1 MAN1A1 MAP1B MAP3K20 MAP4K4 MAPK9 MARCHF6
MARF1 MARK3 MARK4 MAZ MBD5 MBOAT7 MBTD1 MCEE MCM8 MCUR1 MDM2 MED13 METAP2 MIA2 MIB1 MICAL3 MIER1 MIMS2 MIPOL1 MKI67 MLEC MLXIP MROH1 MRPL13 MRPL4
MSH3 MTCL2 MTFR1 MTR MTREX MUSK MYADM MYO18B NACC1 NAP1L1 NCOR1 NDUFV1 NEBL NEDD4 NFE2L2 NFIA NIBAN1 NLN NOL4L NSD2 NSUN5 NUCB2 NUFIP2 NUP93 NUP98
OGA OIP5 OPA3 ORC4 OXCT1 P2RX1 P4HB PACSIN2 PAICS PANK3 PAPSS1 PARD3 PARD3B PCCA PDE3B PDIA4 PDXK PEX6 PHACTR2 PHC3 PHF12 PHF14 PICALM PIK3C2A PIK3CB
PIKFYVE PKD1 PLD3 POM121C POTEF PPA1 PPP1R8 PPP3CB PPP4R3B PRELID2 PRKCB PRR14L PRRC2B PRRC2C PSME3IP1 PTBP3 PTPRB PUS7 QRSL1 R3HDM2 RAB11FIP1 RAB3GAP1 RAB3GAP2 RAB7A RACGAP1
RAD23A RAD51B RAPGEF2 RBBP6 RBM10 RBM39 RBM6 RELN REPS1 REV3L RFWD3 RFX7 RHOBTB3 RHOH RNASE1 RNF115 RNF157 ROCK2 RPAP2 RPL18 RPL23A RPL28 RPL30 RPL6 RPL7A
RPL7L1 RPLP0 RPLP1 RPS11 RPS16 RPS18 RPS2 RPS6 RPS7 RPSA RRP1B RUNX1 RUSC2 SACK1A SAPCD2 SBF2 SBNO1 SCAND3 SCFD2 SCG3 SERINC5 SESN2 SETD2 SETD5 SF3A3
SFMBT2 SFSWAP SFXN5 SH2B3 SIN3A SKIC3 SLC20A1 SLC25A13 SLC25A16 SLC25A2 SLC25A21 SLC30A9 SLC33A1 SLC3A2 SLC6A6 SLC7A11 SLMAP SMARCC1 SMC6 SMCHD1 SMIM14 SMURF1 SMYD3 SNRNP70 SOD2
SOS1 SPAG9 SPG11 SPIDR SREBF2 SRRM2 SRSF10 SRSF4 SSB SSRP1 STAU1 STMN1 STX3 SUGP2 SURF4 SYNGAP1 SZRD1 TAB2 TAF1 TAF2 TAF8 TAOK1 TASP1 TBL1X TCEA1
TCERG1 TCF3 TDG TEAD1 TES TFRC TGOLN2 THRB TIAM2 TLK1 TLN1 TMCC1 TMEM131 TMEM209 TMEM39B TMEM87A TMOD3 TMSB10 TMX2 TNPO3 TNRC18 TOMM40 TOP1 TOP2A TOR1AIP2
TOX4 TPGS2 TRAFD1 TRIM44 TRMT11 TTC3 TUBA1C TYW1 UBA2 UBE2D3 UBE2L3 UBE4B UBP1 UBR5 USO1 USP14 USP15 USP24 USP3 USP32 USP47 USP6NL VKORC1L1 VMP1 WAC
WARS2 WASF2 WDPCP WDR45B WNK1 WSB1 WT1 XIAP XKR3 YEATS2 YTHDC1 YY1AP1 ZBTB35 ZC3H13 ZCCHC10 ZDHHC14 ZFAND3 ZNF326 ZNF367 ZNF394 ZNF496 ZNF609 ZNF83 ZZEF1
